Organism: Homo sapiens
Source: Harmonizome dataset LINCS L1000 CMAP Signatures of Differentially Expressed Genes for Small Molecules
Set type: small molecule perturbation
Association: gene-small molecule associations by differential expression of gene following small molecule perturbation
Measurement: gene expression by L1000 assay

Increased expression (19):
- 1060P11.3
- AMFR (autocrine motility factor receptor)
- BCL2A1 (BCL2 related protein A1)
- CD79A (CD79a molecule)
- CYP1B1 (cytochrome P450 family 1 subfamily B member 1)
- DSP (desmoplakin)
- FBXO11 (F-box protein 11)
- IGHM (immunoglobulin heavy constant mu)
- IL1RN (interleukin 1 receptor antagonist)
- KRT17 (keratin 17)
- KRT6A (keratin 6A)
- MARCKS (myristoylated alanine rich protein kinase C substrate)
- PPIF (peptidylprolyl isomerase F)
- PRKCD (protein kinase C delta)
- S100A12 (S100 calcium binding protein A12)
- S100A9 (S100 calcium binding protein A9)
- S100P (S100 calcium binding protein P)
- SEL1L3 (SEL1L family member 3)
- SLPI (secretory leukocyte peptidase inhibitor)

Decreased expression (25):
- PDE4B (phosphodiesterase 4B)
- ETV1 (ETS variant transcription factor 1)
- AZGP1 (alpha-2-glycoprotein 1, zinc-binding)
- DACH1 (dachshund family transcription factor 1)
- PLAAT3 (phospholipase A and acyltransferase 3)
- ACTA2 (actin alpha 2, smooth muscle)
- MYH11 (myosin heavy chain 11)
- LOX (lysyl oxidase)
- RGS5 (regulator of G protein signaling 5)
- MGP (matrix Gla protein)
- CDKN2C (cyclin dependent kinase inhibitor 2C)
- SULF1 (sulfatase 1)
- TFPI (tissue factor pathway inhibitor)
- PAPSS2 (3'-phosphoadenosine 5'-phosphosulfate synthase 2)
- TFPI2 (tissue factor pathway inhibitor 2)
- SLC3A1 (solute carrier family 3 member 1)
- DKK1 (dickkopf Wnt signaling pathway inhibitor 1)
- PBX3 (PBX homeobox 3)
- DUSP4 (dual specificity phosphatase 4)
- STMN1 (stathmin 1)
- CRIM1 (cysteine rich transmembrane BMP regulator 1)
- AKAP12 (A-kinase anchoring protein 12)
- H4C3 (H4 clustered histone 3)
- GNG11 (G protein subunit gamma 11)
- SCGB2A2 (secretoglobin family 2A member 2)

Gene list: BRD-K82983861_GW 0742_PC3_24.0_h_10.0_um
